Gene set: ACSL6
Species: Homo sapiens
Database: Harmonizome dataset CM4AI KOLF21J CRISPRi Gene Perturbation Atlas
Description: acyl-CoA synthetase long-chain family member 6. The protein encoded by this gene catalyzes the formation of acyl-CoA from fatty acids, ATP, and CoA, using magnesium as a cofactor. The encoded protein plays a major role in fatty acid metabolism in the brain. Translocations with the ETV6 gene are causes of myelodysplastic syndrome with basophilia, acute myelogenous leukemia with eosinophilia, and acute eosinophilic leukemia. Several transcript variants encoding different isoforms have been found for this gene.[provided by RefSeq, Apr 2011] (NCBI Entrez Gene Database, 23305)
Set type: gene perturbation
Association: gene-gene perturbation associations by differential expression of gene A following perturbation of gene B
Measurement: gene expression by RNA-seq

Increased expression (217):
GCOM1, UCP1, TSPAN1, PROZ, P2RX3, ARHGDIB, PPP1R3G, PRDM13, BEST3, LGSN, CAMK2B, SLC7A9, FAM163A, TUBB8, BTBD16, CD8B2, GOLGA8M, LOC124902436, SERPINB2, FMO2, IL22RA1, IL2RA, ADAT3, CCDC116, LILRA4,
GPR4, MS4A6E, SLC22A16, SIRPB1, FAM153A, FRMD7, PTPRC, CCR6, ZIC4, TNFSF10, SLC6A2, SLC5A7, PLCH2, ARHGAP36, PAX5, GPR33, TMEM191B, PEAR1, OSGIN1, SFTPB, GLUD2, ABCG5, TMEM71, LGI1, CX3CL1,
ENTHD1, DUXB, CHRND, CACNA1S, IL4, HTD2, CCN3, H1-6, MCHR1, LTB4R2, ALX3, LHFPL7, TBC1D3B, SMIM40, SPDYE9, ADAMTSL4-AS2, DEFB109B, H4C15, CTXND1, OR52P1, MYMK, CFAP276, H2BW1, ZNF441, SPATA25,
ACKR5, CCR8, CCR4, EXOC3L4, ARMS2, KLRF1, APOBEC1, SLAMF7, CELA2A, C7, IMPG1, REP15, GATA4, SDR16C5, MS4A3, DYNAP, SOAT2, ASIC4, SPMIP9, ACKR3, AQP8, PTGIR, BPI, BPIFB1, CALHM3,
CPA2, TRIM50, GABRR2, THTPA, PIH1D2, KIF4B, PRSS53, ZMYND10, DUSP26, ITGBL1, GLYATL3, CNTF, RBFOX3, RANBP3L, LMOD2, IFITM5, SULT1E1, TH, CDH17, PLCD4, RGS8, MYLK2, EXD1, WNT4, FGG,
PTPN20, VWA3B, ISL2, RAB40AL, KLK15, KIAA1210, EGR2, SST, SAMD9, NPY2R, SYTL4, EPHB3, GPRC5D, MSLN, CDCP2, OR52I2, CACNG3, ABCD2, SPINT4, TNFRSF13B, LGALS2, KRTAP5-2, SPDEF, ST18, TRIM58,
ADAMTSL4, SNRPB2, SGCZ, DUS3L, CELF1, CCDC6, TSACC, ZCCHC9, HAUS7, SLC41A3, DARS1, ETV2, PVALEF, POU2F3, CYGB, OXGR1, ARHGEF38, ERO1A, TMEM74B, KLHL26, LARS2, CORO1B, ATP13A4, SBSN, GCA,
ACAD8, COL7A1, SLC1A3, GRPR, COX7A2L, SEPTIN3, HBZ, IDE, SPATA2, BCL11A, PLAGL1, DNM1, LSAMP, DDX23, UQCC3, MVB12A, ARL6IP1, DCAF1, NDOR1, ST6GALNAC1, TUBB6, SRRM5, CAND1, PEA15, SUGCT,
TAF1B, CDC42EP5, BCAP29, ZNF232, SPIN4, MDM4, ZNF429, TSNARE1, ANKRD9, GPATCH2, DCTN2, CENPH, KCTD13, DFFB, MED17, TMEM181, MLEC

Decreased expression (122):
- TULP2 (TUB like protein 2)
- LCN2 (lipocalin 2)
- C1orf87 (chromosome 1 open reading frame 87)
- SSPN (sarcospan)
- MINDY4B (MINDY family member 4B)
- VSTM2A (V-set and transmembrane domain containing 2A)
- PRDM16 (PR/SET domain 16)
- LGALS4 (galectin 4)
- CLCF1 (cardiotrophin like cytokine factor 1)
- SGCG (sarcoglycan gamma)
- MEIG1 (meiosis/spermiogenesis associated 1)
- KRTAP13-4 (keratin associated protein 13-4)
- SDSL (serine dehydratase like)
- CHRM1 (cholinergic receptor muscarinic 1)
- SUN3 (Sad1 and UNC84 domain containing 3)
- CXCL2 (C-X-C motif chemokine ligand 2)
- CIITA (class II major histocompatibility complex transactivator)
- RTL5 (retrotransposon Gag like 5)
- PNLIPRP2 (pancreatic lipase related protein 2 (gene/pseudogene))
- PNLIPRP1 (pancreatic lipase related protein 1)
- PLN (phospholamban)
- CSGALNACT1 (chondroitin sulfate N-acetylgalactosaminyltransferase 1)
- ANO3 (anoctamin 3)
- HTR3E (5-hydroxytryptamine receptor 3E)
- PXDC1 (PX domain containing 1)
- ZC3H11C (zinc finger CCCH-type containing 11C)
- TMEM179 (transmembrane protein 179)
- AXDND1 (axonemal dynein light chain domain containing 1)
- AKAP14 (A-kinase anchoring protein 14)
- SLC16A6 (solute carrier family 16 member 6)
- TMIGD2 (transmembrane and immunoglobulin domain containing 2)
- GBX2 (gastrulation brain homeobox 2)
- SLC17A3 (solute carrier family 17 member 3)
- CFAP47 (cilia and flagella associated protein 47)
- PRSS57 (serine protease 57)
- CCL27 (C-C motif chemokine ligand 27)
- OPTC (opticin)
- LGALS12 (galectin 12)
- INSM1 (INSM transcriptional repressor 1)
- TREH (trehalase)
- ARSD (arylsulfatase D)
- CUBN (cubilin)
- ABCB7 (ATP binding cassette subfamily B member 7)
- OTUD1 (OTU deubiquitinase 1)
- XPO1 (exportin 1)
- PYGM (glycogen phosphorylase, muscle associated)
- ACCS (1-aminocyclopropane-1-carboxylate synthase homolog (inactive))
- CLPSL2 (colipase like 2)
- WIF1 (Wnt inhibitory factor 1)
- RAE1 (ribonucleic acid export 1)
- BBX (BBX high mobility group box domain containing)
- NOP53 (NOP53 ribosome biogenesis factor)
- ZFP37 (ZFP37 zinc finger protein)
- PIP4K2C (phosphatidylinositol-5-phosphate 4-kinase type 2 gamma)
- MRPL41 (mitochondrial ribosomal protein L41)
- GPR107 (G protein-coupled receptor 107)
- C5orf34 (chromosome 5 open reading frame 34)
- NOX4 (NADPH oxidase 4)
- SPATA17 (spermatogenesis associated 17)
- EOLA1 (endothelium and lymphocyte associated ASCH domain 1)
- STARD5 (StAR related lipid transfer domain containing 5)
- STK31 (serine/threonine kinase 31)
- DCAF13 (DDB1 and CUL4 associated factor 13)
- NOL4L (nucleolar protein 4 like)
- GABRQ (gamma-aminobutyric acid type A receptor subunit theta)
- RAMP3 (receptor activity modifying protein 3)
- TRIM72 (tripartite motif containing 72)
- PYGO1 (pygopus family PHD finger 1)
- NIPSNAP2 (nipsnap homolog 2)
- PLPPR3 (phospholipid phosphatase related 3)
- DCUN1D5 (defective in cullin neddylation 1 domain containing 5)
- TRIM37 (tripartite motif containing 37)
- LYG1 (lysozyme g1)
- LPIN3 (lipin 3)
- IFI16 (interferon gamma inducible protein 16)
- PARP10 (poly(ADP-ribose) polymerase family member 10)
- MARCHF3 (membrane associated ring-CH-type finger 3)
- PBX1 (PBX homeobox 1)
- JHY (junctional cadherin complex regulator)
- POM121 (POM121 transmembrane nucleoporin)
- BRD8 (bromodomain containing 8)
- LDHA (lactate dehydrogenase A)
- ATP5MC1 (ATP synthase membrane subunit c locus 1)
- RIOX2 (ribosomal oxygenase 2)
- GRAMD2B (GRAM domain containing 2B)
- ZDHHC11B (zDHHC palmitoyltransferase 11B (putative))
- NCR3LG1 (natural killer cell cytotoxicity receptor 3 ligand 1)
- DCAF5 (DDB1 and CUL4 associated factor 5)
- CYTIP (cytohesin 1 interacting protein)
- PIRT (phosphoinositide interacting regulator of transient receptor potential channels)
- TNFSF9 (TNF superfamily member 9)
- ODAD1 (outer dynein arm docking complex subunit 1)
- KRT222 (keratin 222)
- PCDHA12 (protocadherin alpha 12)
- SEMA6B (semaphorin 6B)
- TRIM26 (tripartite motif containing 26)
- DYSF (dysferlin)
- RING1 (ring finger protein 1)
- ADGRL3 (adhesion G protein-coupled receptor L3)
- EXOC4 (exocyst complex component 4)
- KGD4 (alpha-ketoglutarate dehydrogenase subunit 4)
- CRYAB (crystallin alpha B)
- OPCML (opioid binding protein/cell adhesion molecule like)
- MRPS2 (mitochondrial ribosomal protein S2)
- TYMP (thymidine phosphorylase)
- RAB3IP (RAB3A interacting protein)
- FZD4 (frizzled class receptor 4)
- BCCIP (BRCA2 and CDKN1A interacting protein)
- MCF2L2 (MCF.2 cell line derived transforming sequence-like 2)
- CHGA (chromogranin A)
- RXYLT1 (ribitol xylosyltransferase 1)
- RTN3 (reticulon 3)
- TRIM45 (tripartite motif containing 45)
- NAIF1 (nuclear apoptosis inducing factor 1)
- METTL25 (methyltransferase like 25)
- CYRIA (CYFIP related Rac1 interactor A)
- ASAH2B (N-acylsphingosine amidohydrolase 2B)
- MAGEF1 (MAGE family member F1)
- KDF1 (keratinocyte differentiation factor 1)
- TENM3 (teneurin transmembrane protein 3)
- DUSP1 (dual specificity phosphatase 1)
- SCAF8 (SR-related CTD associated factor 8)
